Organism: Homo sapiens
Source: Enrichr library L1000 Kinase and GPCR Perturbations
Set type: genes differentially expressed after knockdown, knockout, mutation or overexpression of the named gene
Resource: https://clue.io/

Up-regulated or higher (300):
E4F1, ZMAT5, OR5I1, SLC49A3, GCNT4, IDH3G, TIMM8B, DNAJB12, LAT2, ALX3, AMPH, UBR2, ADTRP, EFNA2, GFOD1, PARK7, N4BP2L2-IT2, SLC6A4, EDA, SERPING1, OTUD4, ZNF136, SLTM, KIAA0753, PSD3,
ANGPT4, SYNGR4, ADCY6, ZNF12, NR2E3, NR2F6, ZMYM2, MTNR1B, DNAL4, PKP2, LOC100505870, MTRF1L, DHX58, CXCR1, BCAT2, ABHD6, PODNL1, LYN, SCAMP5, SPRED2, KRTAP2-4, OPRM1, CYSLTR1, PCID2, TCEAL2,
AGL, GRM1, SHBG, RRAS, SPANXC, TESK1, ODAD2, CD2BP2, PRKN, RAD52, ZBED1, MACF1, G6PC2, DESI2, CCDC90B, CPT2, CASS4, LAMA3, RPA4, BTNL2, C22orf31, CCR2, NCR2, TBC1D2B, HSPG2,
CAMK1G, BPTF, MAP7, LRIT1, NUBP2, EIF2B2, CYFIP1, CYP2C8, PLCB3, DDR1-DT, INPP4B, IFNA5, PRPS1L1, EPAS1, SETBP1, MRPL24, ALX4, WWP2, ATPAF2, DAGLA, CCSER2, TACR1, DESI1, EVL, RTP4,
TEK, MICU2, LIMK2, ZKSCAN1, RYR2, MYCNOS, CTDSPL, TNFRSF14, ZNF589, EFR3A, GPR173, NPPC, TFDP3, TRMU, EXO5, TBC1D22A, ALAS1, BTBD7, SLC45A2, MT4, USP22, MFN1, SCN8A, DPPA4, FARP2,
NEU3, MTMR9, H2AC16, TPSD1, HOXA3, SQOR, PHEX, CDK16, PPP6R2, FAABTP, CHD2, LEPROT, REL, DCAF1, SLC6A7, FIS1, FSHR, CHIA, HMGCL, ADAMTS13, CNTN5, PFKFB4, AZGP1P1, FAM224A, BCL2L13,
KXD1, GPR32, DAB2, GJB4, PRKAG2, HTR1A, PDHX, KRCC1, CTNS, CUZD1, IFNA10, HFE, RALYL, COL11A2, OR2H1, ACVR2A, ELP6, SUGP1, ELAC1, PAM, FLJ11292, SOCS2, SNAP23, APOBR, ZBTB44,
WNT1, ART1, KCNJ5, LOC257152, SH2B3, LINC00260, CHST4, ZNF562, MTRF1, FAM76A, SEC63, RPL35A, SYCP1, EOLA2, POU2F1, ID2B, TOP6BL, GJA8, GDF10, ARR3, ESD, CHRDL1, LOC729164, MAPKBP1, PCDHA6,
PAFAH1B2, PRPH2, LSM4, SNX29, SPART, ASMT, C3orf18, SNRNP25, HKDC1, ARMC9, CDKL1, PRMT8, H2AZ2, MDM2, TCAF1, FNDC11, GLO1, VAV3, ATP6V1G1, PCYT1B, CABP5, TLX3, PHF20, TGDS, HTR1B,
OR1D2, HSD17B1, KCNC2, VAC14, EFR3B, ZNF484, CIITA, RGS11, LOC100506571, C11ORF48, SI, TNC, RACK1, EMX1, BRF1, CHAT, OR3A3, TMEM212, WNK1, TRPC3, LOC100093698, UNC5B, RADX, TIMM50, COQ8B,
C5AR2, GABARAPL2, ANKZF1, ZNF214, SIGLEC9, RASGRF1, CEBPD, NDUFA13, ACAT2, TRADD, POLR2B, HEMK1, INE1, FASTKD4, PBOV1, KLHL35, NOL12, KCNK12, PRO2964, SNX13, FASN, WDR5B, HSPB3, PROS1, KLHL9,
CNOT9, PLEKHM1, GPATCH8, KRT19P2, ALPK1, PCDHA9, SIGLEC8, BEST1, DIPK2B, ADAM12, CYRIB, ZNF362, INSL6, OSBPL7, LIN28A, FAU, RAB20, POLR2J4, ISG20L2, ATP6V1E1, QPCTL, GAS6, WDR7, PLXNB3, CYBC1

Down-regulated or lower (300):
ABHD5, ADRA1A, AGAP2, AGMAT, AGTPBP1, ANKRD26, ANKRD36BP2, ANP32B, AP4S1, APOE, APOO, APPBP2, ARFIP1, ARHGAP1, ARHGEF26, ARSF, ATXN1, BAG5, BAZ2A, BDH1, BRD3OS, BUB1, C14ORF56, C22orf46P, C2orf42,
C2orf72, CALR, CAND1, CATR1, CC2D2B, CCDC121, CCDC198, CCT8, CD3G, CDH10, CDK11A, CDK4, CDK6, CDKN2AIP, CFAP68, CHRNA1, CKAP5, CLPP, COL4A3, COMT, COPS8, COX11, COX6B1, CSK, CTCF,
CTNNAL1, DAPK3, DCAF15, DCTN2, DGKE, DLD, DLX6, DPY19L1P1, DUS4L, DVL2, EEF1G, EIF5, ELK1, ELL, ENSA, EPB41L4A-DT, EPHB4, ERBB3, ESM1, ETV2, EZH2, FAM107A, FBXO40, FCAR, FGD1,
FOSL1, FOXO3, FOXRED2, GID8, GORASP1, GP2, GPR25, GRIN2B, GRM7, GTF3C4, GYS1, H2AC4, H2AX, H2BC11, H2BC17, HAND2, HAT1, HCAR3, HMGN1, HOXD9, HS2ST1, HSD17B14, HSDL2, HTR7P1, IFNA2,
IGH, IL2, IL5RA, ING2, INPP5J, INSL3, IPPK, ITGAE, JAK3, JMJD6, KBTBD4, KCMF1, KCNC4, KCTD15, KHDRBS1, KIFC3, KLHDC8A, KLRC4, KRT35, KRT83, KRTAP4-7, LBR, LBX1, LIMK1, LINC00588,
LMNA, LOC100127886, LOC100129648, LOC100505960, LOC1720, LPA, MAP3K1, MAST2, MATR3, MFAP3, MLLT11, MORC1, MPZL1, MRPL23, MRPL58, MSH4, MTCH2, MUM1, MYO7A, N4BP3, NAGPA, NCR3, NELFB, NOSIP, NOVA2,
NPAS3, NSD1, NUCKS1, NUP210, OGFR, OLAH, OTUD7B, OVOL2, PAK2, PAX2, PBRM1, PCDHA2, PCDHB11, PCMT1, PCNX1, PDPR, PDSS2, PFDN6, PHF8, PI4KB, PITPNM1, PKNOX1, PLCG1, PLEKHB1, PLG,
PLK4, PNLIPRP1, POFUT1, POLA2, POU3F1, PPFIBP2, PPP1R15A, PRKAA2, PRKCD, PSMD1, PTPN21, PURA, PVR, RAD51D, RAD54L2, RANBP2, RAPGEFL1, RBM12, RBM19, RCC1L, RELB, RFC2, RITA1, RLIG1, RNF10,
RNH1, RPL36AL, RPL6, RPLP1, RPS10, RPS13, SARDH, SEMA6B, SETD5, SF3B3, SGSH, SHANK2, SIKE1, SIRT3, SLC16A4, SLC19A3, SLC22A13, SLC22A14, SLC25A12, SLC5A12, SLC6A6, SLC8B1, SLC9A7, SMARCA2, SMIM8,
SNF8, SNRPA, SNTB2, SOX30, SP2, SPG21, SPHK2, SPICE1, SPOUT1, SRSF7, SS18L1, ST8SIA1, STAT5B, STAU1, STIM1, STK25, SULT4A1, SURF2, SUZ12, SYT1, TACO1, TADA2A, TAF10, TAGLN3, TARDBP,
TAS2R16, TATDN2, TBC1D2, TCEA2, TECR, TECTA, TEX261, TGM1, THSD7A, TIMELESS, TIMP4, TM9SF4, TMEM109, TMEM121, TMEM260, TMF1, TMPRSS11D, TPM1, TRBV10-2, TSSK1B, UBE3B, UBR4, UNC93B1, UPP1, UQCRC1,
USF2, USP19, USP7, VENTXP1, VIPAS39, VN1R1, WDR43, YIF1B, YTHDC2, ZBTB40, ZC3HAV1, ZFP2, ZFP30, ZFP37, ZFR2, ZNF14, ZNF174, ZNF355P, ZNF510, ZNF592, ZNF639, ZNF675, ZNF804A, ZNHIT6, ZSCAN12

Gene set: FZD1 knockdown 96h MCF7
